BRD-U86922168_-666_MCF7_6.0_h_10.0_um
Homo sapiens, Harmonizome dataset LINCS L1000 CMAP Signatures of Differentially Expressed Genes for Small Molecules

Set type: small molecule perturbation
Association: gene-small molecule associations by differential expression of gene following small molecule perturbation
Measurement: gene expression by L1000 assay

Increased expression (61):
H2BC21 SRRM2 FOSL1 HLA-DQA1 JUNB KLF6 CCN1 DNMBP BCL3 IGFBP4 PLPP3 IGF1R FNDC3B H1-0 ICAM1 HMOX1 TICAM1 RGCC CYP1A1 NFKBIE H2BC4 GEM NINJ1 TNFRSF12A ZFP36
CCN2 FOXO3 DUSP6 WEE1 COL9A3 H1-2 RELB CYP1B1 BHLHE40 ELF3 H2BC5 EGR3 IER3 IER2 CCNL1 EGR1 EGR2 PTBP2 FOSB SERPINB9 TNFAIP3 KLF2 SLC2A6 IRF1 CEBPD
SORBS2 MAFF RUBCNL CXCL8 FADS1 ATF3 KLF4 1060P11.3 TIPARP GADD45B PPP1R15A

Decreased expression (33):
FGL2, LGR4, CHGB, HMG20B, ADI1, DEGS1, JAG1, CA2, SKP2, PCNA, TOX3, TUBB6, LPAR6, MCAM, CCNE2, MREG, GATA3, EIF1AX, RNASE6, B3GNT1, COL3A1, RNF130, TNFRSF21, MAT2A, RPIA,
S100A9, UBL3, ARPC1A, GNAS, GALNT3, KCTD12, HAT1, TMEM230
